Set: A549 RALTITREXED 100NM 24H
Species: Homo sapiens
Database: Enrichr library Sciplex Drug Perturbation Signatures 2025
Set type: genes differentially expressed after treatment with a drug or compound
Resource: https://jaspar.elixir.no/

Up-regulated or higher (498):
CHCHD3, IRAK2, KIF18A, ZNF106, CALR, SMARCA1, TNFSF15, MCPH1, BRCA2, GPX2, EP300, BASP1, GPS1, EIF4G3, SRSF4, ATP2A2, KRT8, SF3B2, PCNA, TP53I3, WDHD1, PELP1, AKR1B1, SNRPD2, AGR2,
VPS72, REEP3, ARL4C, IPO9, FAM107B, MAST4, AKR1C3, GEN1, GDF15, DSCAM, ITFG1, ATAD5, SLC11A2, HIGD2A, DEK, FDXR, BLVRB, FANCI, SLC7A11, TAPBP, PRSS23, FBXO22, PANK2, AP2B1, HSP90AA1,
RNF213, HACD3, CDPF1, PARPBP, HIVEP1, PSMD1, BRWD3, NIPSNAP1, EFNA5, CD46, ITGA2, PTBP3, CLPX, GAPDH, MCM7, CFLAR, DEAF1, PLD5, CADM2, MAP4K5, GNB5, SIDT1, CCDC14, ARHGAP12, ROCK2,
SPATA7, LRPPRC, LIN52, RNASE3, SLC44A1, TAGLN2, HMGCS1, ATG7, TBC1D16, MAP7, NVL, MUSK, TNFAIP8, ELP4, AARS1, BICD1, VPS41, SLC3A2, DCP1A, ZSCAN5A, SOCS5, MACF1, SLTM, ITPR2, CENPF,
GPATCH4, ZRANB3, TAF1, LMNA, IKBIP, GART, KDELR1, KIF4A, ID1, HSPA5, LHFPL2, ESYT2, PSME4, ENO1, G6PC3, CEP120, CDC50A, MYOF, CLU, ADGRG6, MORC4, PHIP, NEIL3, TRIP12, TIAL1,
CMC1, AEBP2, ZC3H3, FANCD2, RANBP2, RDX, LDAH, NHS, KRT18, NDUFB2, RPL5, MBOAT2, RTN3, RBM3, USP15, CYP4F3, SMC6, IQCB1, RFX7, TANC1, SLK, SPATA17, MVP, FOXK1, FAM193A,
SEPTIN10, SPTAN1, WSB1, SESN2, PNKD, AKAP9, BTBD7, HSPA4, STARD13, CEP295, POLR1A, S100A6, HERC2, TGFBI, HNRNPH1, MDM2, RIC8B, PRP4K, FLNB, POLN, HSPA4L, GFOD2, SPATS2L, DDB2, VEZT,
BMPR2, CTCF, RPS27L, PPP2R5E, TUBA1B, SOS1, KYNU, DUSP16, MZT2B, E2F7, DHCR7, CAMSAP2, TMEM41B, UACA, TPI1, SDC1, CBX5, NCEH1, SLC39A10, NPC2, PLXNB2, ISG20L2, PARP1, KIF20B, COPB1,
RBMS1, TKT, AFF1, RPS15, CEACAM6, NDUFAF6, CLEC16A, AKR1C2, RNASEH1, CEP78, CENPP, LITAF, TMSB10, KRT81, KITLG, KIF23, ARNT2, TEAD1, DOCK10, KMT2A, SLC38A1, HACL2, PAPPA, YWHAE, AHNAK2,
ERCC8, SRRT, POLA2, XRCC6, SLC1A5, PFN1, PHLDA3, BRD2, RPN2, SRGN, MBD5, PLEKHA6, NEDD9, LAPTM4A, PRDX5, PDHX, OSBPL8, TMEM156, SNX17, LGALS1, PSIP1, TMEM267, CEP128, FOXM1, BORCS5,
KIAA1217, HNRNPU, CD81, MYO19, SIL1, FBXO17, ALDH1A1, MKI67, SLC38A9, NCAPD2, GOLGA4, IQGAP1, VTI1A, JARID2, AK1, PDE3A, TM4SF18, RSBN1L, KIF14, PLEKHB2, RAD51B, NEO1, ARTN, GPR39, TOB1,
TGFB2, USP34, C1QBP, CD151, MYO1E, ZBTB20, CCAR1, EIF2AK2, FLNA, UMPS, EIF3I, EEF1A2, FPGS, MAP3K5, CYP2S1, RPS24, AKR1B10, PSME3IP1, SLIT3, SPAG1, PNPLA6, PRRC2B, TMPO, IFT43, BRI3BP,
ARHGAP11B, GNAI1, STIL, WWOX, UBTF, ATG10, HELLS, ACER2, PPM1D, PHACTR2, MTDH, DCP2, SLC35F6, CAMK2D, FBXO34, UBC, SUSD1, CYCS, DHCR24, CREBBP, CMIP, SLF2, GBE1, VWA8, SIPA1L1,
RPL27, AKIRIN2, EGFR, SCD, DCBLD2, NSD2, PARN, TM7SF3, REXO2, CEBPZOS, NRCAM, AXL, KANSL1L, NUCKS1, ACSL3, CCT3, BARD1, CAPNS1, CNN3, HINT1, NFATC3, CEP112, GNAS, LDHB, ZFP36L2,
SNRPA, BRD10, NCKAP1, PLD3, RPL23A, BTG1, ANKRD28, SEMA3C, NDUFV3, CLIP1, DIAPH3, SFXN5, MPDU1, MAP1B, HMGXB3, MFGE8, LRPAP1, AP2S1, RPS2, COX8A, ANXA1, GALNT1, TNFRSF10A, SYNRG, DSPP,
DST, TPM3, OAZ1, HUWE1, DYNC1LI2, SMOC1, SYT1, TUBB, ASCC3, MSI2, CELSR1, PRKCA, KRCC1, CCNI, FANCA, TANC2, AURKB, CNKSR3, SEL1L, ABLIM1, CASD1, ATP6V0A2, ADAM17, NCOA7, TAB2,
CLIC1, TMTC3, ABTB3, HKDC1, TIMCC, RTTN, SLC35E3, RAD18, DHDDS, SERPINE1, BRCA1, ANTXR1, PRKCE, SPDL1, ARSL, CYP24A1, PRRC2C, ZDHHC13, BRIP1, DDRGK1, POLK, TNFRSF10B, ZNHIT1, SYTL2, NSD1,
BCL2L1, CHD4, POLH, SUMO2, NDE1, SLC7A6, ANAPC16, VDAC2, CADM1, SPPL2A, FBXL5, MZT2A, CALU, RPL30, RBKS, CSGALNACT1, VCP, MASTL, PRPF40A, CCNY, NPAS2, PROCR, PCSK6, EPB41, TOP2A,
POF1B, ASTN2, RPS19, UBA52, AP1S3, PKM, LSM5, GSTP1, TRPM7, PDE7B, HDAC4, ABL1, HSPA9, ABHD2, KRT7, TGOLN2, WWC1, CSNK1G1, ZMYND8, IGF1R, YWHAB, SLC25A43, GNB1, PBK, ZBTB38,
CNOT6, MON2, USP54, PRR11, RPS14, CEP55, GOLGA2, TUBB4B, SLC41A2, MPG, CXXC1, NHSL1, PRDX1, CYBA, FRMD5, UTRN, TLK1, COA4, CAVIN1, LRP10, ALDH3A1, RPL38, TPX2

Down-regulated or lower (500):
WDR70, CLSTN1, TNS3, SPG11, BPTF, SFXN1, ATP11C, ATXN1, GCNT2, SLC20A2, YWHAZ, PPARG, WRN, TACC1, CTSD, UBAP2, ZNRF1, RARRES1, MGST1, HM13, EHMT1, CAPZA2, ANK3, LINGO2, LPGAT1,
RBFOX3, UBR5, ELOF1, ACAP2, ATE1, ASH1L, UTP20, PIAS1, KLHL20, PTPN12, TXNRD1, USP36, TMEM223, TPD52, ZER1, PTPRK, ANKRD27, GANAB, RNGTT, SIPA1L3, ITGB1BP1, CHKA, MLLT3, PUS7, HDLBP,
TBC1D22A, FHIT, SHANK2, EPN2, PTPRF, PDZD8, RNASE12, LSM14A, EVI5, RBM6, PPP5C, CD44, MAP4K3, UBR2, HACD2, AHCYL2, ASPH, SGMS1, RC3H2, PPP6R1, DIP2A, CHD7, RPN1, DOCK1, ARHGAP24,
EPB41L1, ATP2B1, ZFR, PCNX1, HCN2, SMYD3, NTRK3, MAP4K4, YWHAQ, CDC42BPA, MLLT10, SETD5, PTPRG, ZNF346, NR4A1, LAMA5, LIMCH1, SEC24B, SUCLG2, RAPH1, ARFGEF3, CTBP2, ALCAM, ANAPC5, DENND1A,
SKP1, SUMF1, PEX14, TNRC6A, THSD7A, BRAF, FAF1, MED13L, HGD, WAC, SMIM44, MYO10, B4GALT4, PALS2, PDE10A, RAP1B, PLOD2, LCLAT1, USP47, OTUD7B, HSP90AB1, SNX8, NFAT5, KIAA0232, TBX18,
FBXL20, MGLL, IGF2BP3, ARHGAP32, SQSTM1, ULK4, EFL1, SLC30A5, WDR72, PAFAH1B1, TTC28, WDFY2, DIAPH1, WTAP, PRR14L, USP25, PDE4B, EIF1, ARHGAP26, SUPT16H, ACTN4, SPNS1, RSL24D1, ANKS1A, SERINC5,
PTPRS, DSTN, MYO1B, TM9SF3, SUGP2, ABCC1, SEMA4D, AP4S1, WASHC4, PCDH9, NAP1L1, DLGAP3, STAT3, DCAF7, LGR4, PHLPP1, RILPL1, RACK1, ATP8B1, SPIDR, EZR, GATAD2A, PCYOX1, AP2A2, NUDCD3,
GLG1, CTTN, FEZ2, UNK, WWP1, HNRNPUL1, PRKD2, ELMO1, CP, ORC5, AOPEP, ZBTB7A, NRP1, GABRB3, PARD3B, PDE4D, FLVCR1, FN1, SLC35F3, SREK1, FUS, SEPTIN6, NR1D2, MARK3, TMTC2,
GALNT15, OPHN1, SMG5, CANX, TSKU, CSNK2A2, ACTN1, PDE8A, PHGDH, LRBA, MBNL1, RORA, KIAA1958, RBPMS, SKIL, NR6A1, GLYR1, ERMP1, ALDH3A2, PLAUR, TBL1X, COBL, HECW1, ZDHHC17, METTL16,
ELOC, JMJD1C, PTK2, EML4, ACACA, AKT3, ANXA4, MYO1D, SMOX, RPS18, GPC6, ESCO1, CDC42SE2, MYO6, LRP8, TNPO1, CCND1, ANKRD17, HMGA2, PPP1R9A, USP49, TAF15, NCOR1, UBN1, DCAF10,
PCDHB16, TMEM245, ANXA2, BTBD1, MPRIP, RHBDD3, BLTP1, KMT2C, TRMT2B, PCSK5, YAP1, SLC35D4, EVL, RPS16, ARFGEF1, PM20D1, ARMH3, CCDC6, AGPAT3, RC3H1, ABCC4, RERE, OSBP, GRAMD1A, LRP6,
GPD2, GCLC, FRMD3, ZMPSTE24, MCU, ARID1B, SRFBP1, QRICH1, CATSPERB, ZFC3H1, CBFB, PKP4, IDH1, FLOT1, SMAD2, SLC12A2, CAPZA1, PSMB2, PPP2R3C, ZNF618, GRN, RALGAPA1, MUC5B, ENOSF1, RPS6KB1,
OSBPL10, IMMP2L, SHTN1, THADA, DIS3L2, PER2, CA12, NBAS, GLIS3, RPH3AL, IPO7, SCAF8, HOMER2, DNAJC10, FOXK2, REPS1, VPS13B, PCBP2, ITPA, BICC1, HIP1, SOD2, PHC3, PDK4, RBM15,
LAMB1, GCFC2, ERC2, CEBPZ, PPP3CB, AAK1, LPAR1, RPS23, PARD3, EIF2S3, ALMS1, RRAGB, DIP2C, ATXN2, POM121C, NCOA6, PTGR1, EHBP1, CHPT1, INPP4B, CDC42EP4, CUX1, TP53, UBXN4, FGD6,
GRAMD1B, BIRC6, SPPL3, TMC5, TBL1XR1, MAVS, MUC5AC, ERRFI1, STRN3, MGA, KLF13, SIK3, TXLNG, SMARCAD1, CMSS1, MTCH2, MYO9A, RHOBTB1, GDI2, SND1, ITGB1, GSPT1, WDR43, CNTNAP3B, CTSA,
IL1R1, MAP3K2, SLC25A33, CNNM1, PIBF1, BABAM2, TASOR2, MGAT5, MRPS35, ETV6, FTL, HNRNPF, MORF4L2, CNTN1, DNAAF9, MTCL1, SCN9A, STK4, VPS53, KIF13A, SREBF1, GNAQ, EPHX1, MEIS2, DPP8,
NFIA, UBE2K, MAGI3, ARIH1, UBE2G1, TBCK, TYW1, CNNM2, ZBTB4, DCTN4, LYN, PDSS2, RPS6KA3, UBR4, CNTLN, FCHSD2, VCL, ARF1, VMP1, EGLN1, MEGF9, LNPEP, FCGBP, RPRD2, COA1,
TM4SF1, SLC23A1, GPCPD1, CSTPP1, THSD4, TALDO1, KIDINS220, C5, MTERF4, GMDS, NOL10, RPL18, ZNF638, TPM1, HNRNPC, NF1, MED13, DAPK1, MZF1, PLCB4, CUL1, EXOC4, PHLPP2, SESTD1, NBEA,
INSR, ABCC3, LLGL2, ZNF609, FBXW7, TTC19, GLCE, DIAPH2, NR3C1, HECTD1, NCOA3, PGRMC2, PAN3, TOP3A, ZMYM2, LARP4B, BIN3, ST8SIA4, RABGAP1L, QRSL1, TRAP1, PIGL, GNPDA1, GFPT1, NSMCE2,
MAP2K6, ABCC2, FOXP1, BCAS1, SEZ6L2, TRAPPC9, SBNO1, STX8, TRA2A, EBF1, RHPN2, AP3B1, GRB2, GAPVD1, ZFYVE28, TFCP2, ROCK1, TTI1, NCBP1, CHD1L, WASL, MORF4L1, RALGPS2, TENT4A, WDR20
